Organism: Homo sapiens
Source: Enrichr library L1000 Kinase and GPCR Perturbations
Set type: genes differentially expressed after knockdown, knockout, mutation or overexpression of the named gene
Resource: https://clue.io/

Up-regulated or higher (300):
ACSL4, ACVR2B, ADPGK, ADTRP, AFG2B, AGPAT3, AKAP17A, AKIP1, ALMS1, ALPK1, AMFR, ANGPTL8, ANKRD40CL, AOC4P, AP3S2, ARAF, ARF4, ARL15, ARSD, ASB8, ATP6V0A2, ATP8B3, ATXN3, BBS7, BCAS1,
BCAT2, BCL2L13, BIN2, BLTP3B, BLZF1, BNIP1, BTBD7, BTN3A3, C16orf95, C22orf31, C2orf42, CASP4, CCND3, CDH17, CDKL1, CDS2, CDX1, CENPQ, CHRNA1, CILK1, CLUHP3, CNOT4, CNTN2, COPS2, COQ8B,
CRACDL, CRYBB2, CSTPP1, CTAGE1, CUEDC2, CXCL2, CYTH2, DCAF17, DCAF4, DHX57, DMC1, DNAI2, DNAJB12, DNASE2, DNMBP, DUS1L, DUSP8, DYRK1A, EED, EGFR, EIF5A2, ELL2, ELOVL2, EML1, ERCC3,
ERO1A, ETF1, EXOG, EZH2, FAH, FAM110D, FAM135A, FAM224A, FAM50B, FAU, FBXO22, FERRY3, FICD, FLJ20712, FOXD3, FUT6, GABPB1, GATB, GCM2, GDF3, GFPT1, GLB1L, GNRHR, GPATCH2L, GPD2,
GPR173, GPR25, GPR75, GRAP2, GUCY1B2, GUF1, GYS1, H2AP, HARS1, HBQ1, HNF1A, HPD, ICAM3, IFNA16, IFNA2, IFNA7, IFT20, IL4R, IL9R, INTS7, ITGB1, JAK3, JTB, KCNA10, KCNC2,
KCNG2, KCNJ14, KCNK7, KLF7, KMT2D, KRR1, KRTAP4-7, KRTAP9-9, LAMC2, LCT, LEP, LINC00472, LLPH, LOC100130331, LOC100288594, LOC257152, LPCAT3, MAGEB4, MAML3, MAP1LC3B, MAP3K13, MAP3K2, MBP, MEAK7, MED20,
MFAP1, MGAT5, MIR622, MLH3, MLLT10, MOB1A, MORC1, MPIG6B, MPL, MRPS18A, MS4A1, MST1L, MT3, MVB12B, MYEF2, NEUROG1, NFE2L2, NFKB2, NFKBIA, NFKBIE, NKX2-5, NOCT, NPHP1, NR3C1, NRF1,
NXF2, OGFR, OPRK1, OR10H1, OR12D3, OR2F2, P2RX3, PAGE4, PAPOLG, PCDHA9, PDE6B, PDE6H, PDHA2, PEX3, PGS1, PIK3R4, PMCHL1, POU3F3, PPIAL4A, PPP2R2B, PPP4R4, PRDM11, PRDM4, PRO2012, PSG11,
PTGES, PTPN2, PUS7L, PVR, QPCTL, QTMAN, RAB32, RAB3GAP1, RAD21L1, RAI1, RBBP4, RBFA, RBL1, RBP4, RELA, RLN1, RNF114, RNF17, RNF19A, RNF5, ROBO4, RP2, RPGRIP1L, RPS14P3, RPS6KA5,
RRP15, RUNX1, SIK2, SLC22A11, SLC35F5, SLC35G2, SLC5A4, SNTA1, SOX1, SP2, SPAST, SPATA31F2P, SPRY2, SQOR, SRP14, ST7, STAMBPL1, STAT2, SUPT20H, SYCE1L, TACR1, TAF1A, TAPBP, TAS2R10, TBCD,
TBK1, TBL1Y, TCFL5, TDG, TEX13B, THAP9, THNSL1, TM9SF1, TMEM127, TMEM140, TMEM143, TMEM8B, TNP2, TOE1, TONSL, TPT1P8, TRAFD1, TRAV8-3, TRIM21, TRIM46, TRPM1, TTC4, TTI2, TTTY2, TULP2,
UPK3A, USH2A, USP2, VEGFD, VHL, WDR1, WDR25, WDR7, XYLB, YIPF5, YTHDC1, YY1, ZBTB24, ZNF221, ZNF225, ZNF234, ZNF254, ZNF274, ZNF44, ZNF440, ZNF460, ZNF536, ZNF614, ZNF675, ZSCAN9

Down-regulated or lower (300):
A4GALT, ACE, ACIN1, ACOXL, ACRV1, ADCYAP1R1, ADGB, ADRB1, AIMP2, ALDOAP2, ALX4, AMELY, ANGPT2, ANKRD13C-DT, ANXA2P2, AP2B1, APBB1IP, ARHGEF12, ARMC9, ASB4, ATP1B4, ATP2C1, ATRNL1, ATXN3L, B3GNT4,
BCLAF1, BMP15, BMS1, BPI, BRD1, C1orf21, C8B, CABP5, CADM3, CATR1, CCDC81, CCL16, CCN5, CCNF, CCNI, CCT8L2, CDC20, CDC25C, CDC27, CERNA1, CFAP43, CFAP68, CHRNB4, CHRND, CHSY1,
CLDN17, CLEC16A, COL5A2, CPA4, CPS1-IT1, CRABP2, CRHBP, CRHR2, CRLF1, CRTAM, CRYGA, CT55, CT62, CTBP2, CXXC4, CYP2A13, CYP2B6, CYP2C8, CYP2C9, CYP2U1, CYP4A11, CYP4F8, CYP7A1, DAG1, DDX47,
DELEC1, DEXI, DGKZ, DHFR, DIAPH2-AS1, DKK2, DNAH2, DNAJC28, EDNRB, EGLN1, EIF4B, ELF5, EMILIN2, EPHA5, ERC2-IT1, EXD3, F12, FAM53B, FCAR, FER, FIRRM, FLJ22184, FOXRED2, FUT4, FXR2,
GABRA3, GBX2, GJA5, GLG1, GLRA3, GLT8D1, GNG13, GP1BB, GPR32, GRHL2, GRIK4, GRIN2D, GTPBP10, HAO1, HAS2, HCG9, HDDC2, HMGCS1, HMGXB4, HOXA2, HOXD13, HSPB7, IFNA8, IL1RAPL2, IL36R,
IL5, IL5RA, IMPG1, INSL6, INTS11, JRK, KCNA3, KCNH6, KCNK10, KCNQ1, KHSRP, KIAA0509, KIAA1654, KIF1C, KIF25-AS1, KIR3DX1, KLHL25, KLKB1, LATS1, LECT2, LENEP, LMNA, LMX1B, LOC100093698, LOC100127886,
LOC100131298, LOC100131532, LOC100505960, LOC220077, LOC51145, LOC728855, LOC79999, LPAL2, LPAR4, LRFN3, LRIT1, LRP6, LTB4R2, MAN1A2, MAP2, MAP3K12, MAPRE3, MASP1, MBNL1, MBNL3, MBOAT7, MEIS2, MGC13053, MIEF1, MLEC,
MLLT1, MRPL2, MRPL41, MRPS34, MTSS2, MXI1, MYL4, MYO10, MYO3A, MYO7B, NAG18, NALF1, NDST3, NELFA, NFIL3, NPDC1, NPR2, NRIP2, NRP1, NUDT11, OCLM, ONECUT1, OR10H2, OR12D2, OR5I1,
OSBP2, OTULINL, OVOL2, P2RY4, PABPN1, PAGR1, PANK3, PAPOLB, PCDHB17P, PCGF2, PDE12, PDE6G, PDX1, PDZD7, PEX5L, PGLYRP1, PHF8, PIAS3, PIN1, PLEKHA8P1, PLG, PNN, POP1, PPIB, PPWD1,
PRAMEF10, PRORP, PRR3, PRRC2A, PSMD2, PTGDR, PTPRG, RAB3D, RAB3IL1, RAD54B, RARS2, RASL10A, RBMXL2, RFPL1, RIMS3, RPL10, RRN3P1, SCN1A, SCRT1, SEC23IP, SEMA4G, SF3B3, SFRP5, SGPL1, SLC15A1,
SLC16A8, SLC1A6, SLC25A17, SLC25A31, SLC4A10, SLC68A1, SLC6A1, SLC7A4, SMAD6, SMARCC1, SSTR1, SULT1E1, SYNCRIP, TASOR, TCF20, TCF3, TCL6, TES, TFB1M, TGFBI, TLL1, TM6SF1, TMEM238L, TMEM59L, TNFRSF4,
TRD, TRIM3, TRMT11, TRMT2A, TRPC4, TSHB, TSPAN32, TSSK1B, TUFM, TUSC2, VIPR2, VPS41, WNT10B, WNT8B, WSCD2, XPNPEP3, XRCC6, ZBED5, ZIC3, ZIC4, ZNF215, ZNF280B, ZNF362, ZNF780B, ZSWIM8

Gene set: CELSR2 knockdown 96h HA1E
